Gene list: Ranolazine_HS-578T
Species: Homo sapiens
Database: Harmonizome dataset Tahoe Therapeutics Tahoe 100M Perturbation Atlas
Description: Ranolazine perturbation in HS-578T cell line (Tahoe Therapeutics)
Set type: drug perturbation
Association: gene-drug perturbation associations by differential expression of gene following drug perturbation
Measurement: gene expression by RNA-seq

Increased expression (100):
ATP13A3, CXCL8, SERPINE1, TRIO, CADM1, FNDC3B, KMT2E, SPAG9, ERO1A, HIPK2, PDE10A, SLC7A2, PABPC1, ZNF292, QKI, NAMPT, ELL2, UBR5, POSTN, HYCC1, PTK2, USP3, YWHAQ, RNF145, TFG,
ZFAND3, RASA2, GRB10, BHLHE40, FXR1, ESYT2, SQLE, RICTOR, ADAM9, UBA6, SETD5, SPARC, TSC22D2, GOLGA4, EPS8, ADAM17, MIER1, SMAD3, PPP2R2A, HIVEP2, ARRDC3, ITGA5, AKT3, RBPJ, MBOAT2,
DYRK1A, FTH1, RERE, UGCG, RBM39, RLF, LDHA, TRAM1, MATR3, HAS2, MRTFA, DPYSL3, FOXJ3, MMAB, PCBP2, SOD2, TNIP1, COPA, PCMT1, OSBPL9, SNX9, PTPRJ, VAPA, RAB8B, INSIG2,
AZIN1, AGFG1, CD109, NUP58, NPM1, SPOCK1, JAK1, MTMR3, MAP4K4, TOP2A, ANKRD28, PDS5B, PTP4A2, GRID1, KDM1A, MYO1B, ATG3, P4HA1, ETS1, ZNF148, ARL8B, CDC73, ECT2, ADM, MARCHF6

Decreased expression (100):
FN1, HSPA5, VIM, COL1A1, GAPDH, IGFBP3, NDRG1, ASPH, CDH13, EXT1, HSP90B1, TPM4, TIMP3, CALR, TMSB10, ZBTB20, ACTG1, PLOD2, PSD3, LOXL2, GBE1, RRBP1, EGR1, VCL, CAVIN1,
ENO1, MT2A, CANX, HLA-B, NKAIN3, GOLGB1, TPT1, AHNAK, IFI6, VDAC1, LIMS1, RABGEF1, TRPS1, TMEM158, STAT1, P4HA2, NALF1, RIGI, HDLBP, FTL, PARP14, COL5A1, TIMP1, RPS19, COL3A1,
GLIS3, MTDH, RPLP2, ZBTB38, AGAP1, COL6A3, EEF1D, SP100, ZC3HAV1, IER3, DCBLD2, ANKHD1, ATXN1, OSMR, CALU, CUX1, COL1A2, FBXL7, IL6, PALLD, MACF1, BRIP1, PLEC, COL6A2, MAP4,
TGFBI, TPM1, SPDYA, HM13, RPS8, ASAP1, MAGI2, RPS3, SMYD3, PTMA, NAV1, IFI16, RPL31, MBD5, YWHAB, RPL26, STC1, PTPRF, SAMD9, RPS24, EGFR, RPS11, PTPRG, CALM2, RPLP1
